# Genes Down-Regulated In The Astrocytes Of zQ175 KI Mice Vs WT At 6 Month Old GSE124846

Organism: Mus musculus
Source: Enrichr library HDSigDB Mouse 2021
Set type: gene signatures collected for Huntington's disease research
Resource: https://www.hdinhd.org/

Genes (714):
Tlnrd1, Add2, Tbc1d30, Rap1gap, Mxd1, Scn2a, Ubxn2b, Kcna4, Slc4a11, Iqgap2, Psd3, Cap2, Abi1, Slc16a6, Tmem132a, Paqr9, Nhsl2, Reps2, Usp45, Lpcat4, Ryr1, Coch, Cebpa, Sack1d, Kif17,
Prrt2, Atp2b1, Pcp4l1, Ywhaz, Tef, Adcy9, Cacna2d3, Deptor, Kcnq3, Id4, Fmnl1, Ttl, Nptxr, Pde1b, Slc12a5, Rims1, Bcr, Gprin3, Slc8a3, Cep126, Slc24a2, Slc25a25, Nexn, Gsk3b, Lrrc7,
Rapgefl1, Rap1gap2, S100pbp, Necab1, Rragd, Ptpn7, Clspn, Abcc8, Gcnt2, Hrh3, Slc22a3, Smpd3, Cyld, Glcci1, Inpp4a, Asic4, Nptx2, Zswim5, Doc2b, Ntrk3, Prkcz, Gpr27, Cacnb4, H2ax, Grm4,
Smap2, Asphd2, Pwwp2b, Pou3f1, Rbfox1, Tcaf1, B3gnt2, Fam78a, Fst, Gmpr, Mast3, Epop, Dlgap3, Pde7b, Gria2, Jcad, Pfkp, Ankrd35, Spata13, Nap1l1, Hras, Dgkh, Zbtb18, Ddn, Nlgn1,
Ttc3, Bcl11b, Slmap, Kdm3a, Srpk1, Hmox1, Avil, Ptk2b, Scube3, Ap1ar, Rasl10b, Camk2a, Gpr26, Cdh4, Myo3b, Baiap2, Atpaf1, Ankrd63, Adra2c, Mal2, Nptx1, Dclk3, Lrrk2, Cmya5, Diras2,
Tusc3, Grin2a, Dach1, Plxdc1, C1qtnf4, Dgki, Atp8b2, Cacna1i, Pard3, Pgrmc2, Eno2, Dlg2, Arg2, Akap9, Adam23, Sema3a, Tbc1d8, Vwa7, Rasgef1a, Cish, Igfbp4, Cdh9, Rin1, Cyp46a1, Adcy5,
Slc1a1, Myh10, Aff3, Shank3, Adora2a, Ppp1r9a, Rbck1, Scrn3, Fbxl16, Ddi2, Syndig1l, Sorcs2, Lrrtm1, Slc9a5, Rxrg, Grik3, Ttc19, Kcnip2, Drd2, Wnt8b, Fam184b, Nefl, Crybg3, Sort1, Rasgrp2,
Pgbd5, Ttll11, Rem2, Kcna1, Upb1, Rasgef1b, Mapk1, Ankrd33b, Scn3a, Sacs, Itga9, Nptn, Nedd4l, Mapk4, Dlg4, Epyc, Spock3, Ap1s1, Ric8b, Synpo, Pitpnm3, Ptcd1, Lingo3, Il34, Pcsk2,
Npas2, Fam110b, Plppr5, Rgs14, Synpr, Irf2bpl, Fam163b, Sec14l1, Madd, Myo1b, Elmod1, Cacna1e, Sptbn2, Rgs4, Kcnma1, Mtcl1, Stk32c, Pdzd2, Rhbdl3, Otof, Actn2, Itpr1, Cacna1c, Kif5c, Gtf3c1,
Gfod1, Gpr139, Cnst, Speg, B4gat1, Gnb5, Abcc12, Dnajc7, Spred1, Copg1, Dock3, Cntnap2, Atrn, Runx1t1, Scn4b, Atp1a1, Cdk19, Zbtb7a, Arhgef9, Camkk2, Ryr2, Nrxn3, Gabrd, Inhba, Ier5l,
Ldlrad4, Ptprj, Tlk1, Syt16, Plk5, Gpd1, Cnksr2, Dock4, Galnt13, Tmem132b, Arel1, Myo5b, Crocc, Brinp1, Ctxn1, Srxn1, Pcp4, Dcc, Smad3, Mbtps1, Plcb1, Igfbp6, Mas1, Grin2b, Fcho1,
Slc2a13, Gas7, Cyp2s1, Chn1, Pcdhgc5, Dusp14, Sez6, Insig1, Ccno, Gdpd5, Mink1, Gcc2, Arpp21, Grid1, Prss23, Cdh8, Osbp2, Gnb2, Cracdl, Erf, Ppp1ca, Nrgn, Anks1b, Ppp1r2, Sntb2,
Tbc1d4, Fam135b, Gask1b, Homer1, Lmo2, Cited4, Grifin, Jade2, Slc39a10, Synpo2, Chrm1, Klf9, Htr4, Cdkl5, Otulinl, Ppp2r2c, Lrtm2, Kctd1, Ippk, Hspa1l, Tesc, Egr3, Foxo1, Grm5, Penk,
Gpr155, Nbea, Grik2, Ier5, Ankrd50, Prkch, Them6, Adam22, Pitpnm2, Enc1, Kcnh3, Cntnap3, Epb41l1, Nat8l, Plekha5, Smg5, Atp2b2, Tfrc, Cttnbp2, Kdm4b, Kcnq5, Tnk2, Icam5, Serpine1, Agap2,
Kctd17, Adra2b, Ksr2, Slc8a2, Cx3cl1, Prelid3a, Trim46, Vgf, Dok4, Pcdhga6, Dnajc5, Grin1, Adamts3, Hecw2, Dgat2, Zswim6, Rarb, Pptc7, Fgf3, Lynx1, Impg1, Trim37, Pld5, Rhobtb2, Tmod1,
Ncdn, Macrod2, Egr2, Gripap1, Lpgat1, Kcnh4, Phex, Pmepa1, Jph4, Amz1, Gucy1a1, Ccdc92b, Ivns1abp, Tacc1, Pxdn, Spint1, Pdxk, Phyhip, Tmem161b, Klf16, Unc13a, Cplx2, Myh7b, Kcnb1, Sh3pxd2a,
Sp9, Cyfip2, Vrk1, Tspyl1, Sowaha, Oprk1, Tuba4a, Lmtk2, Ppp1r12c, Rps6ka4, Shisa9, Ypel2, Acap3, Nrg2, Chrna4, Mn1, Unc13c, Plekhg5, Actn1, Lzts3, Ccn2, Cntn5, Crispld1, Akap5, Ghitm,
Lin7b, Hpca, Nab2, Skil, Slc6a6, Nrep, Ccdc149, Klhl2, C2cd5, Cntnap1, Cacng3, Gpr83, Dlgap2, Zranb2, Gpr6, Atxn1, Cntn4, Zfyve28, Zfpm1, Inpp5j, Gpr158, Camk2b, Srrm3, Rpusd1, Rbp4,
Mmp17, Calm1, Sbsn, Htr1b, Meis2, Syt6, Gng7, Ryr3, Fat3, Scn2b, Dmkn, Papln, Snap25, Ppp1r16b, Frat1, Tomm20, Clvs1, Kcnt1, Kctd16, Dmtn, Clip4, Rps6ka5, Ppp3r1, Strn, Neto1,
Cd4, Reln, Rapgef2, P4ha1, Scn8a, Rgs9, Tmem200b, C2cd2l, Kcnj4, Mrpl16, Elapor1, Nckap1, Kcns2, Cabp1, Rab40b, Gria3, Kcnq2, Tmem158, Fut9, Plec, Syne1, Gad1, Tmem121b, Tdrp, Fibcd1,
Pdp1, Myt1l, Rab15, Rnf150, Mctp1, Camkk1, Camk1d, Syt12, Osbpl8, Gnal, Extl1, Fbln5, Cacna1h, Ajm1, Arf3, Acvrl1, Dgkb, Ppp1r1a, Ano3, Mapk6, Rasgrp1, Ccng2, Nol4, Akap11, Camkv,
Trim44, Rtn4rl1, N4bp3, Bag4, Rgs8, Ubtf, Scamp1, Pde10a, Galnt17, Calcoco1, Abi2, Atf6, Adprhl1, Tpm1, Plcxd1, Ppp3ca, Sec14l3, Pcmtd1, Ago4, Gpcpd1, Camk2n1, Ccr6, Gabra4, Ace, St8sia3,
Kcnd2, Hipk4, Ppp1cb, Pde2a, Reep1, Vti1b, Mpped2, Prkcg, Scrn1, Sh2d5, Insyn1, Stk32a, Acvr1c, Gpr88, Gpx6, Sema6b, Ptchd1, Sema7a, Pdpk1, Crtc1, Cacnb1, Mtpn, Rnf112, Jag1, Ror1,
Htt, Celf1, Jph3, Syt2, Mtus2, Frmpd4, Itpka, Rab6b, Rmnd5a, Alcam, Myh7, Spns1, St3gal5, Fgf14, Dclk1, Tiam2, Pja2, Klk8, Inf2, Actr3b, Mgat5b, Pcdh7, Krt9, Kalrn, Ajap1,
Prkce, Ppp1r1b, Krt10, Akt3, C1qtnf12, Thsd7a, Sema3e, Abi3bp, Prkcb, Tmprss6, Neto2, Kdm7a, Lrrc10b, Etnk1, Phactr1, Hpcal4, Arhgap20, Tgfa, Dgkz, Ppp4r4, Fbxo32, Rasd2, Creg2, Ackr2, Gpr12,
Prkar2b, Wipf3, Chst15, Igfbp3, Caln1, Coq8a, Atp2a2, Ube2g2, Itga5, Adgrf5, Tamalin, Aldh1a7, Camk4, Mafa, Sgpp2, Gga2, Ano8, Ccm2, Syngap1, Foxp1, Hrk, Slc24a4, Asic1, Opa1, Ppp1r9b,
Kazn, Gpr137c, Pld3, Crebrf, Arhgap10, Plxnd1, Frrs1l, Arhgap32, Erich3, Rgs7bp, Drd1, Slk, Kcnab2, Fam43a, Fnbp1l, Gsg1l, Nanos1, Ndfip2, Plxna2, Cacnb2, Srpx, Cdc42ep3, Ptpn5, Kcnab1, Ndrg4,
Ablim2, Septin5, Lyst, Snx25, Psd, Tmem14a, Cdk17, Cldn5, Ogfrl1, Rerg, Grm1, Cdh7, Arpp19, Shb, Arhgef2, Necab2, Calm2, Chrna7, Slc32a1, Cnr1, Sh3rf2, Fpgt, Ngef, Phf24, Agfg2,
Dapk1, Plk2, Spata2l, Prrt3, Bag5, Cap1, Cdk5r1, Cbx6, Fzd3, Acy1, Vat1l, Oga, Chrm4, Socs5

Study: GSE124846
